# CPC007 PC3 24H-ncgc00183412-01-10.0

Organism: Homo sapiens
Source: Enrichr library LINCS L1000 Chem Pert
Set type: genes differentially expressed after treatment with a drug or compound
Resource: https://clue.io/

Up-regulated or higher (50):
- GPX3 (glutathione peroxidase 3)
- CHL1 (cell adhesion molecule L1 like)
- ATP5PF (ATP synthase peripheral stalk subunit F6)
- MARS1 (methionyl-tRNA synthetase 1)
- ATP2B1 (ATPase plasma membrane Ca2+ transporting 1)
- ATF1 (activating transcription factor 1)
- OGDH (oxoglutarate dehydrogenase)
- COPS7B (COP9 signalosome subunit 7B)
- NRG1 (neuregulin 1)
- DKC1 (dyskerin pseudouridine synthase 1)
- CDK16 (cyclin dependent kinase 16)
- B4GALT4 (beta-1,4-galactosyltransferase 4)
- FOSL1 (FOS like 1, AP-1 transcription factor subunit)
- RENBP (renin binding protein)
- DNAI2 (dynein axonemal intermediate chain 2)
- CERS4 (ceramide synthase 4)
- CAMK2B (calcium/calmodulin dependent protein kinase II beta)
- HNRNPH3 (heterogeneous nuclear ribonucleoprotein H3)
- CD163 (CD163 molecule)
- ANXA11 (annexin A11)
- AK2 (adenylate kinase 2)
- CA14 (carbonic anhydrase 14)
- ACSF2 (acyl-CoA synthetase family member 2)
- CEP104 (centrosomal protein 104)
- PPP2R5D (protein phosphatase 2 regulatory subunit B'delta)
- COX7B (cytochrome c oxidase subunit 7B)
- ARHGAP25 (Rho GTPase activating protein 25)
- ABCA6 (ATP binding cassette subfamily A member 6)
- ADD3 (adducin 3)
- ENDOU (endonuclease, poly(U) specific)
- ASXL2 (ASXL transcriptional regulator 2)
- DLGAP1 (DLG associated protein 1)
- CBFA2T2 (CBFA2/RUNX1 partner transcriptional co-repressor 2)
- OR2B2 (olfactory receptor family 2 subfamily B member 2)
- SPDL1 (spindle apparatus coiled-coil protein 1)
- ATP5MG (ATP synthase membrane subunit g)
- SNCA (synuclein alpha)
- AKT1 (AKT serine/threonine kinase 1)
- CLN5 (CLN5 lysosomal BMP synthase)
- ADAP2 (ArfGAP with dual PH domains 2)
- AKR1C2 (aldo-keto reductase family 1 member C2)
- IDUA (alpha-L-iduronidase)
- DCAF11 (DDB1 and CUL4 associated factor 11)
- ABCA5 (ATP binding cassette subfamily A member 5)
- AQP1 (aquaporin 1 (Colton blood group))
- TRAM2 (translocation associated membrane protein 2)
- CAPG (capping actin protein, gelsolin like)
- CCL5 (C-C motif chemokine ligand 5)
- GOLGA1 (golgin A1)
- BBIP1 (BBSome interacting protein 1)

Down-regulated or lower (20):
- ACAT2 (acetyl-CoA acetyltransferase 2)
- ATP6V0E1 (ATPase H+ transporting V0 subunit e1)
- CASP6 (caspase 6)
- CD84 (CD84 molecule)
- DHX29 (DExH-box helicase 29)
- DNASE2 (deoxyribonuclease 2, lysosomal)
- ERG (ETS transcription factor ERG)
- FBXO9 (F-box protein 9)
- GYG2 (glycogenin 2)
- IL6ST (interleukin 6 cytokine family signal transducer)
- ITCH (itchy E3 ubiquitin protein ligase)
- MAN2B1 (mannosidase alpha class 2B member 1)
- NR0B1 (nuclear receptor subfamily 0 group B member 1)
- NR0B2 (nuclear receptor subfamily 0 group B member 2)
- NR2E3 (nuclear receptor subfamily 2 group E member 3)
- NR4A3 (nuclear receptor subfamily 4 group A member 3)
- PRKAR1B (protein kinase cAMP-dependent type I regulatory subunit beta)
- PVR (PVR cell adhesion molecule)
- RETREG2 (reticulophagy regulator family member 2)
- UBE3C (ubiquitin protein ligase E3C)
